EGF-MDAMB231
Homo sapiens, Enrichr library LINCS L1000 Ligand Perturbations

Set type: genes differentially expressed after treatment with a ligand
Resource: https://clue.io/

Up-regulated or higher (156):
HPGD, BIRC3, BCL2A1, PTER, CXCL5, SFN, NDRG1, APAF1, MME, TSPO, GPX2, KIF18A, CBLB, DAPK1, FHOD3, CLU, GART, CXCL13, IGFBP6, RAB31, FTO, RPL38, HP, ADIRF, SULF1,
EREG, POLR3G, AIM2, PFKFB3, ZNF331, SNRPE, ENO2, SPC25, SLA, BCL6, LYST, FH, RCN1, DCT, ARID4B, AZI2, MTAP, SLC7A11, MED7, EOGT, NR4A2, FAM13A, TPM2, CHD1, SELENBP1,
SACS, SPRY2, SMC1A, MMD, RND3, CD9, GALNT10, ALDH2, WDHD1, CEP170, NTS, THBD, TMEM47, STS, EPHB6, CHEK1, TNFRSF11B, EDNRB, ATP6V0E1, RMND1, DICER1, WSB1, LOXL2, SLC2A3, CTNNAL1,
ANPEP, SPINT2, GPR88, ZNF91, PSPH, RABGAP1L, NET1, AUTS2, LY6D, RGS13, KRT14, RAB29, HNRNPD, ALPL, PDLIM5, ZBTB18, IL7, APOBEC3A, CA12, LTBP1, YEATS4, STC2, MOCOS, IL15, TYRP1,
TXN, SNAPC1, CYP4F8, FBXO11, KRT13, ZNF423, NRIP3, RHOQ, RPL37A, GRB10, MTCL1, EFEMP1, CYB5A, RAP2A, EZR, CCN3, SLC1A1, HMG20B, CDH11, DMAC2L, PDLIM4, IL7R, MMP19, LPAR1, PMP22,
ZEB2, ZNF430, HIP1, DFFB, IL1R2, TNC, UGCG, CD81, COCH, ECT2, RHOB, TFF3, PIR, PAPSS2, MMP9, PIP, ELN, PLCB1, TAX1BP1, HSPA2, IGFBP4, PPP2R5E, TRBC1, NOTCH3, LBH,
SPRR1A, UFM1, NQO1, GLUL, AGR2, ALCAM

Down-regulated or lower (153):
VGLL1, NPTX1, CBFB, C3, PCSK1, LMO3, HOPX, SOBP, PLA2G2A, CYTL1, SOX11, ARG2, TSPAN1, MMP7, KLK5, PIP5K1B, PTP4A1, DCN, GALNT3, IGHA1, PSAP, TIMP3, IGL, LPAR6, S100A8,
FNBP1, MOXD1, CLEC2B, CPE, ECM1, CD70, ASPN, AQP3, NPM3, HSP90AB1, ESRP1, PNOC, IFIT1, MAF, NELFCD, MFAP5, CPVL, CTSE, IGHD, SERPINA5, TPD52, PROM1, GOLM1, QPRT, ERGIC2,
GNAS, HLA-A, NFATC3, TM4SF1, ARNT2, IFI44L, BTBD3, SCD, PDGFC, CDS1, SLC35F2, SLC5A3, CALR, MAP7, HLA-DQB1, PDZK1IP1, TM9SF3, KLK10, PIEZO1, KDM5D, CA2, PDIA4, RAC2, LY6E, CCNI,
SCNN1A, POU2AF1, CCR2, TNFRSF17, TMEM255A, TNFSF10, HSP90B1, ELK3, DPT, SLC2A10, PDZD2, LAMP1, EFR3A, RPN2, LTF, SLPI, DLK1, NMU, PNMA8A, ADAM28, L1CAM, MSLN, SPON1, FABP7, STAP1,
SSR4, A2M, YBX1, SPRY1, PEG3, CASP8, PODXL, MBOAT2, IFI27, CD24, CDH1, TCTN3, IGF1, SRP72, CCND2, BPIFA1, MUC16, EGFL6, GABRP, TM9SF4, PTPRO, LRIG1, FAM171A1, SERPINA3, FKBP4,
EPCAM, REEP1, NXN, MECOM, PLAC8, LYZ, TENT5C, KCNH2, LAMB1, HLA-C, LAMC1, DNAJC12, HLA-B, RNASET2, HLA-DQA1, BLNK, INAVA, PRNP, PDIA3, PTPRN2, TRIL, ATP8B4, CASP10, NKX2-2, INPP5D,
MSMB, CLDN3, ITM2C
